Organism: Homo sapiens
Source: Enrichr library Table Mining of CRISPR Studies
Set type: hits from tables of published CRISPR screens

Genes (19):
BEND5 BEX1 BPIFB4 COL4A5 CSAG1 DPYSL4 FAM133A FOLR3 KCNMB1 MAGEC2 NDN PAGE2 PAGE2B PAGE5 SMOC1 SOX11 TERT TM4SF4 TSPAN18

Set: Hmsc tert relative primary significantly, PMC6139702 (Table4)
Study: PMC6139702
